Organism: Rattus norvegicus
Source: Enrichr library DrugMatrix
Set type: genes differentially expressed in rat or human cells and tissues after a compound
Resource: https://ntp.niehs.nih.gov/drugmatrix/

Up-regulated or higher (290):
Mrps24, Dus1l, Pold4, Cyp1a2, Msmo1, Akr1c14, Mrps35, Dusp2, Emc3, Adora3, Akap4, Hbs1l, Dnajc3, Rpl18, Psma2, Stat3, Kcna2, Hadhb, Psmd3, Popdc2, Cyp3a23-3a1, Eif3h, Nlgn2, Bag1, Mbd3,
Pccb, Prodh2, Bri3, Pklr, F5, Rnd2, Glul, Usp5, C3, Ccl22, Pxmp4, Pts, Puf60, Klkb1, Pacc1, Etfb, Med4, Fgb, Khk, Rpl32, Gfm1, Tm4sf4, Atp5mc3, Cd3d, Mgst1,
Comt, Macrod1, Rps3a, Fads1, Micos10, Rps15, Csrp1, Psmd6, Banf1, Npc2, Pigu, Aldh3a2, Wfdc2, Gadd45a, Tardbp, Ppcs, Phb2, Lamp1, Pck1, Tnfaip1, Alcam, Rdh7, Gc, Fetub, Ppp4r3a,
Sqor, Rpl6, UGT1A6, Rpl39, Cops9, Vps29, Gusb, Farsb, Esd, Ei24, Osgin1, Mrps5, Serpini2, Plau, Pet100, Ung, Adra2b, Ldhal1, Htra1, Cp, Fcna, Tars1, Cxcl1, Gsta3, Snapin,
Cpt1a, Vkorc1, Inhbe, Mmp2, Cdo1, Gsta2, Ndufaf8, Abca8a, Peli1, Kmt2b, Nr1i2, Bcas2, Mtss1, Cyp2u1, Lman1, Maf1, LOC120101643, Tyrobp, Echdc2, Pah, Polr2c, Jade1, Anapc11, Mcee, Dcxr,
Sigmar1, Lipc, Tpt1, Nr1h3, Retreg1, Ibsp, Ghdc, Urah, Vmp1, Psmb10, Rnase4, C1qa, Rbbp7, Gda, Pecr, Rexo2, Sc5d, Tacr1, Btf3, Cisd1, Pabir1, Azgp1, Rps11, Pigr, Msrb1,
Tst, Tmem256, Eif3g, Apoa1, Selenop, Hspb3, Acadm, Pxmp2, Dapk1, Hsbp1, RGD1309362, Slc10a1, Rpl12, Serpina3n, Atp5mf, Uso1, Cbs, Snx5, Dio1, Os9, Slco2b1, Fzd5, Chst10, Stard10, Bach1,
Ang, Hcfc1r1, Rrp7a, Mif, Map3k12, Cmbl, Uqcrc2, Lamtor2, Uqcrh, Ctsh, Immt, Fabp1, Serp1, Cxcl12, Polg2, Tnfsf12, Cyb5a, Pon2, Taldo1, Anapc2, Med1, Plac8, Prph, Snrnp25, Apoa5,
Sdhb, C1qc, Pc, Icam1, Gne, Smad5, Glod5, Pnp, Nit2, Jtb, Dram2, Rida, Epcam, Capn15, Rpl10a, Sumo3, Polr2i, Dgat2, Sars1, Baat, Alb, Ahcy, Hp, Fam111a, Rarres2,
Map2k5, Raly, Rrbp1, Fth1, Slc37a4, Atp5f1c, Rpl10, Ugdh, Tsc22d1, Kmo, Abhd2, Agt, Cpb2, Mgat3, Slc22a1, Pkig, Atp5f1a, Txndc15, Mrps18b, Pbld1, Cyp3a18, Mag, As3mt, Fam162a, Rmnd5a,
Mpc1, Nptxr, Ndufs2, Itih4, Serping1, Srd5a1, Perp, Vps51, Lrpap1, Higd2a, Stmp1, Sult2a1, Ywhag, Hspa5, Trappc5, Bag6, Serpind1, Apoe, Abcb11, Asic3, Fmo5, Ldha, Cpn1, Tp53i13, Hsd17b2,
Eef1b2, Rpsa, Hspa8, Hmga2, Pcmtd2, Lage3, Mtarc1, Col18a1, Selenbp1, Plbd2, Rps6, Pfkfb1, Sert1, Rps17, Scn4a

Down-regulated or lower (310):
Abcc2, Acaa1b, Acaa2, Acadl, Acads, Acly, Acox2, Acp2, Acsl1, Acsl4, Acy1, Acyp1, Adh1c, Adi1, Adtrp, Agxt2, Alad, Amacr, Ammecr1l, Ankrd13c, Ap2m1, Apcs, Aph1a, Apoa2, Apoc1,
Arf5, Arl1, Asns, Tat, Atp13a1, Atp5f1d, Atp5mc2, Atp5pb, Atp5po, Avpr1a, Babam2, Bcap31, Bckdhb, Bkgd, Bltp1, Bsg, C18h18orf32, C4bpa, C9, Ca3, Calm2, Canx, Cbr4, Ccl6, Cd302,
Cd63, Cd74, Cdc42, Cdh1, Cdh17, Cebpa, Cela1, Ces1c, Ces1e, Cfi, Churc1, Cideb, Clec4f, Clk4, Clns1a, Clpx, Cmc1, Coa5, Col4a1, Cope, Cops4, Crb3, Crem, Csad, Cth,
Cul3, Cuta, Cyp2a2, Cyp2c11, Cyp2c22, Cyp2c6, Cyp2e1, Cyp2f4, Cyp7a1, Ddc, Decr1, Derl1, Desi2, Dhtkd1, Dnpep, Dusp7, Dynll1, Egfr, Eif2s1, Eif2s2, Eif5, Emc10, Enpep, Ephx1, Erlin1,
Ethe1, Fabp7, Fam98a, Fasn, Fbp1, Fbxw5, Fh, Fkbp11, Fndc3a, Ftcd, G0s2, G3bp2, G6pc1, Gamt, Gbe1, Gck, Gnmt, Gpbp1, Grpel1, Gstm1, Gstp1, Gstt3, Gucy1b2, Haao, Hacd2,
Hacl1, Hao2, Havcr1, Herpud1, Hmgcs1, Hnrnpm, Hprt1, Hsd17b6, HSD3B, Hsd3b7, Hspe1, Inmt, Isca2, Itih3, Itpa, Ivd, Kat2b, Kdelr2, Kynu, Lamp2, Larp4b, Lias, LOC100125365, LOC100912041, LOC498277,
Lsm14a, Lsr, Ltap1, Lypla2, Maob, Mat1a, Mbl1, Mccc1, Mdh2, Mfn2, Mgmt, Mpst, Mrfap1, Mrpl15, Mrpl9, Mrps30, Mrps7, Mst1, Mtarc2, Mtx2, Mvd, Myd88, Nae1, Naxd, Ncl-ps1,
Ndel1, Ndufa3, Ndufa5, Ndufb11, Ndufb8, Ndufs7, Nedd8, Nfe2l2, Nfib, Nit1, Nme1, Nme2, Npm1, Nr1h4, Nrep, Oas1k, Orm1, P4hb, Papss2, Pdia3, Pdia4, Pemt, Pgam1, Pgrmc1, Pitpnb,
Plg, Plpp3, Plrg1, Pnpt1, Pnrc1, Polr2g, Ppa1, Ppp1cb, Ppp1r3c, Ppp2r1b, Prdx1, Prdx4, Prelid1, Psma4, Psma5, Psma6, Psmc1, Psmc2, Psmd11, Psme1, Psmg1, Pttg1ip, Rab11a, Rab29, Rab38,
Rbis, Rbm25l1, Rbm8a, Rbp1, Rcbtb2, Reep6, RGD1561181, RGD1564906, RGD1565157, Rnf10, Rps10, Rps19, Rps20, Rps8, RT1-Da, S100a16, Sar1b, Scp2, Sdc2, Sdf2l1, Sds, Sec11a, Sec11c, Sec31a, Selenof,
Sephs2, Slc27a2, Slc38a2, Slc3a2, Slc40a1, Slco1a1, Snrpel1, Sod1, Sparcl1, Srsf5, Stac3, Stap2, Stat2, Stt3b, Sub1, SULT1C1, Sult1e1, Swi5, Tbca, Tcp1, Tent2, Tfrc, Thada, Thoc5, Timm10,
Timm23, Timm8a1, Tmbim6, Tmed7, Tmed9, Tmem14c, Tmem176a, Tmem205, Tmem97, Tob2, Tsku, Tspan12, Txn1, Txnip, Ube2b, Ube2l6, Ube2r2, Ubl3, Ubqln1, Ugp2, Ugt2b15, Unc50, Upb1, Uqcc2, Urod,
Use1, Vtn, Washc3, Wbp2, Xirp1, Xylb, Yipf5, Yrdc, Zeb1, Zfp36l1

Set: Sildenafil-14.6 mg/kg in Saline-Rat-Liver-0.25d
